Salivary Duct New Opportunities GSE138581 1
Homo sapiens, Enrichr library RNAseq Automatic GEO Signatures Human

Study: GSE138581
Set type: genes differentially expressed between conditions of a GEO RNA-seq study

Up-regulated or higher (250):
ABCD2 ABHD10 ACAT1 ACVR1C ADGRG2 ADRB1 AGFG2 AKAP19 ALKAL1 AMACR AMY1A AMY1B AMY1C AMY2A AMY2B AMYP1 ANO1 ANO5 ARHGEF28 ASB5 ASCL3 ATP10B ATP2B2 ATP6V1B1 ATP9A
AZI2 BARX2 BEND7 BHLHA15 BLM BPIFA2 BSND C10orf90 C16orf89 C1orf87 CA6 CACNA2D3 CACNB2 CCDC110 CCDC28A CEP41 CHRM3 CHST9 CKMT2 CLCNKB CLDN10 CNTN5 COL28A1 COX5BP2 CRACR2A
CSN1S1 CSN1S2AP CSNK1A1P1 CST2 CST4 CST5 CSTP1 CTB-50L17.14 CYP39A1 DMRT2 DMRTA1 DNER DPP4 DYM EGF ENPP4 ENTPD3 ERICH3 ERN1 ETNPPL FAM171B FAM3B FMO6P FNDC5 FOLH1
FOLR1 FOXQ1 FREM3 FRMD4B FRMPD1 FXYD2 FXYD4 GAREM1 GDF5 GPD1 GPRC6A GRAMD1C HDAC9 HEPACAM2 HOMER2 HTN1 HTN3 INTS6L IRAK1BP1 KAT2B KBTBD12 KCNJ16 KCTD14 KIZ KLK1
KLK15 LHFPL7 LMOD3 LPA LPO LRP2 LRRTM1 MAOB MCF2 MCFD2 MEIS2 MFSD6L MGAM2 MIA2 MLLT3 MPO MT3 MTIF3 MUC7 MYRIP MYZAP NCMAP NDRG2 NMNAT3 NNT
NOC2LP1 NOSTRIN NR3C2 NUBPL NXPE1 NXPE2 NXPE4 OGDHL OR5G3 OR5G5P OR7E115P OSBPL1A OXR1 PAIP2B PAX9 PCYOX1 PDE11A PDE3B PEBP4 PGAP4 PGCKA1 PGR PHLPP1 PIGR PLA2R1
PLCB1 PLCB4 PLEKHB1 PLIN5 PLLP POU2AF2 PPARGC1A PPM1L PRB1 PRB2 PRB3 PRB4 PRH1 PRH2 PRR27 PRR4 PTBP1P PTCH2 RAB4A RNASE13 RNASE8 RNF150 RP11-118B18.3 RP11-132A1.6 RP11-44M6.3
RP11-794P6.2 RP4-673D20.3 RP4-809F18.1 RP5-1187M17.10 RRAGD RWDD4 S100A1 SATB1 SCML2 SERTAD4BP SH3BGRL2 SHMT1 SLC10A4 SLC13A2 SLC13A5 SLC16A7 SLC1A2 SLC20A2 SLC22A3 SLC25A34 SLC26A9 SLC31A2 SLC5A5 SLC60A1 SLCO1A2
SMR3A SMR3B SOX10 SPMIP6 ST3GAL6 STATH STOX2 STXBP6 SYNPR TAB2 TBC1D4 TCEAL6 TCIM TCN1 TESC TF TFCP2L1 TIFA TIMCC TLE2 TMCO5A TMEM132B TMEM213 TMEM245 TMEM253
TMEM52 TMEM72 TNFRSF11A TPD52L1 TPPP2 TSPAN12 TSPAN6 UBA5 UGT8 UNC13B USP32P1 VEGFD VPS54 VSIG10L VWA5B1 VWA5B2 VWDE WDR72 WFDC2 WNK2 XK ZDHHC15 ZG16B ZNF124 ZNF827

Down-regulated or lower (249):
BGN, FANCA, BSG, CDC45, DHCR24, SDC1, MXD3, PSTPIP1, PHLDA3, GOLM1, TPX2, ZNF385A, COLGALT1, KCTD15, CTSA, RHOC, THBS2, NUP93, MTFR2, VASN, ANLN, DIAPH3, BUB1B, ACLY, LUM,
TCF3, PFKL, KCTD17, RAD54L, BUB1, SULF1, COL13A1, FANCI, SOX11, AGAP2, H4C11, PSMD1, INF2, ARPC5, VCAN, NFAM1, TTK, SKA3, CDT1, RP11-927P21.4, HNRNPAB, CEP55, HOXC10, ABCB8, CYP1B1,
NDE1, RUNX1, ALDH16A1, NEIL3, EXO1, ATP6AP2, ARHGDIA, HNRNPA0, HOXC11, AGRN, GBX2, CNDP2, KIF23, KIF18B, HLA-DRB1, TAGLN2, FN1, TTYH3, SACK1D, TIMELESS, PHF19, MCM10, ENG, SMC4, RACGAP1,
CAPG, SIRT6, ZWILCH, PSAP, ASF1B, ARPC1B, GAA, C1QC, CHTF18, MICAL2, COL5A2, ODF2, JAK3, ARPC4, OR7E94P, SBNO2, DYSF, TRIM14, GABRD, SLA, SPAG5, ARHGEF1, ACTR1A, CD81, CIT,
ORC1, HCLS1, SLCO2B1, DDX39A, DEPDC1, KIF20A, BAX, FASN, TP53I11, MEX3D, MFSD2A, PTMA, CENPE, ITGB5, LASP1, MND1, TNFSF8, CORO7, CCNA2, IL4R, LAPTM5, CKAP2L, CD163L1, PARPBP, PLXND1,
NUSAP1, KIF14, MAP7D1, FGD2, S100A16, RAB43, HOXC13, NUF2, NCAPG, PXDN, CALM3, PFN1, KNL1, SDSL, CENPM, POSTN, PBK, MS4A6A, TMSB10, PREX1, HES4, MAD2L1, TIAM1, CCNB2, TUBA1B,
ISG20, GPR39, GLB1, GASK1B, TMEM165, CENPF, KIFC1, RP11-145E5.5, COL4A1, TRPM2, GNAI2, PUS1, PRC1, CIP2A, COL1A2, COL18A1, CENPO, SPC24, IL13RA1, GTSE1, SLC5A10, KIF11, FOXM1, CPVL, TICRR,
MED15, C1orf216, TOP2A, MIF, BATF, EHBP1L1, SHCBP1, E2F1, VARS1, ASPM, SPARC, COL3A1, NEK2, SPC25, PIAS3, MVP, TRIO, ENC1, ESCO2, ZYX, ZNF497, TRIP13, COL1A1, CHKB-CPT1B, MKI67,
PLXNB2, WDR62, IQGAP3, CD163, CDCA2, ARHGAP4, POLQ, CAP1, CGREF1, RPS10-NUDT3, CKAP2, PEA15, UBE2C, RP11-424C20.2, ANXA4, IER5L, IKBKG, CFAP45, CENPI, AC108463.2, CENPA, ACTB, WNT7B, CNPY4, CFL1,
MELK, PLK1, COL4A2, UBE2T, USP5, CD99, DNMT1, GNB4, STX6, LINGO3, AURKB, TROAP, HJURP, PLK4, GLUL, RELT, SIGLEC14, GPR137B, ESPL1, CAD, TUBA1C, SLC39A1, EMILIN1, TEAD4
